H-1152
Homo sapiens, Enrichr library Proteomics Drug Atlas 2023

Set type: proteins whose abundance changes after treatment with a compound
Resource: https://www.nature.com/articles/s41587-022-01539-0

Up-regulated or higher (144):
TRMT2B, RPL14, GUCD1, APLF, ZNF611, CLGN, CCN3, TMEM208, ICAM1, MRFAP1, KALRN, COMTD1, NR1D2, DALRD3, CLCN5, ZNHIT3, MAP2, ARHGEF10L, FAM110A, SNX11, ZNF100, JMJD8, GREB1L, SYN2, ATF6B,
MPZL2, CCDC90B, SPIRE1, PEG10, CCNQ, RNF115, ATG2B, BRD7, RNF130, KIAA0232, ZNF414, TM2D3, GPATCH4, POLE4, HSPG2, NET1, SLC25A30, RPL13A, ZNF483, DCAF10, FBXL2, SPPL2A, NPDC1, TCP11L1, SYNGAP1,
EIF4G1, KLK10, R3HCC1L, MARK4, ZNF724, PLEK, PRG4, FGF2, PTPN18, IGFBP5, ZSWIM6, SEMA6B, CNTNAP3, TTLL4, SFI1, LRP11, TRIM37, VAV1, NCOA1, PCNX3, DNAH6, CAPN6, MAN2C1, ENTPD7, FBRSL1,
SLC6A17, MAP1LC3B2, ERCC6L2, ALDH8A1, SGMS2, TNFAIP3, SLC6A8, TIMM22, RBM3, UVRAG, MIS12, TIFA, HRH1, TIPE1, PRKCH, PHLPP2, LMOD1, RUSC1, ICOSLG, AMMECR1L, BICRAL, ZNF124, CCDC158, ADCK5, FAM53C,
FANCL, CEP128, ITFG2, RNF220, GNG5, MITD1, RCE1, HGH1, SH3TC2, DNPEP, SKIL, CNNM1, BLZF1, ADCY10, MYNN, MSLN, CCP110, IQCB1, COPS4, CDX2, COL5A1, PTPN21, NMU, DNMT3B, FZD2,
GRK5, AADAT, SH3BP2, ST6GAL1, SINHCAF, MTFR1L, SNX21, NRXN3, TET2, FKBP7, COL6A2, ZNF431, ZNF658, SLC25A15, BMP4, SMIM19, MAP3K1, ABHD17C, ZNF587

Down-regulated or lower (147):
ABCC9 ABHD15 ABHD4 ACTBL2 ADCY7 AHI1 ALG12 ANKH ANKRD13B ANXA6 ATP2C2 ATP6V1F ATXN1L BAG3 BCL9 BHLHA15 BLOC1S3 BRWD1 BSDC1 CAB39L CALU CARD8 CCDC15 CCDC167 CDA
CERS6 CES2 CLTA CNEP1R1 CNTROB COA4 COL6A3 COPRS COX10 CPAP CSNK1G3 CYP1A1 CYP4V2 DCAF4 DNAJB2 DNAJB9 DNASE1L1 DOLK DUSP5 E2F2 ELOVL6 ENO1 ERCC6 FADS3 FAM135B
FAT2 FGA FGF19 FGFR1OP2 GAREM1 GLMP HCFC2 HDAC11 HEBP2 HEXA HEXB HPCAL1 IFT43 IKBKG IKZF5 ITGB1 JAK3 KDELR3 LAGE3 LRFN3 LRFN4 LRIG2 LRP10 MACF1 MAGEE1
MBP MCL1 MEX3A MICB MIIP MSRB2 MT2A MYL6B NAGS NOL3 NRF1 NSFL1C NUCB2 ODF2L OPTN OSTF1 PCOLCE2 PEX19 PIGH PIGX PIM1 PLEKHG6 POLR3K POMP PPP1R11
PRNP PRSS12 PWWP2B RAB27B RAC2 RAP1B RARA RILPL2 RNF126 RNF170 RPE S100A2 S100A3 SH2B3 SLC12A8 SLC35A3 SLC43A2 SNX19 SOD1 SOS2 SOX13 SRRD STARD3 SULF2 TMC4
TMEM40 TMPPE TNIP2 TPM2 TPM3 TPM4 TSPAN5 UPF3A YAE1 YIPF1 YPEL5 ZBTB6 ZNF136 ZNF430 ZNF444 ZNF480 ZNF503 ZNF579 ZNF618 ZNF646 ZSCAN5A ZYX
